Organism: Homo sapiens
Source: Harmonizome dataset NIBR DRUG-seq U2OS MoA Box Gene Expression Profiles
Set type: drug perturbation
Association: gene-drug perturbation associations by differential expression of gene following drug perturbation
Measurement: gene expression by RNA-seq

Increased expression (25):
- TIMM8B (translocase of inner mitochondrial membrane 8 homolog B)
- MYL2 (myosin light chain 2)
- INSC (INSC spindle orientation adaptor protein)
- TLE2 (TLE family member 2, transcriptional corepressor)
- MMP24OS (MMP24 opposite strand)
- MTLN (mitoregulin)
- MRPL11 (mitochondrial ribosomal protein L11)
- SPCS1 (signal peptidase complex subunit 1)
- HMGA1 (high mobility group AT-hook 1)
- EPHA2 (EPH receptor A2)
- CFHR1 (complement factor H related 1)
- MARK4 (microtubule affinity regulating kinase 4)
- ZNF808 (zinc finger protein 808)
- TAF9B (TATA-box binding protein associated factor 9b)
- MUC2 (mucin 2, oligomeric mucus/gel-forming)
- CDC16 (cell division cycle 16)
- SF3B6 (splicing factor 3b subunit 6)
- SPRR2D (small proline rich protein 2D)
- CEP95 (centrosomal protein 95)
- ZFAND2A (zinc finger AN1-type containing 2A)
- PEAR1 (platelet endothelial aggregation receptor 1)
- HPS1 (HPS1 biogenesis of lysosomal organelles complex 3 subunit 1)
- RPS29 (ribosomal protein S29)
- TGFBR3 (transforming growth factor beta receptor 3)
- PCDH8 (protocadherin 8)

Decreased expression (1424):
DYNLL2, AKR7A2, ATF4, SHISA5, RPL15, ATP6V1F, CHLSN, WDR54, CKAP4, DMAC2, POLE4, XRCC5, MYH9, MRPS25, TMEM219, MRPL37, EIF2B2, YTHDF1, UBE2D3, BRD7, UQCC3, SF3B4, EI24, NPLOC4, CIZ1,
GSTZ1, ZFAND3, WDR46, OPTN, MDH1, IPO9, ACO1, HEXA, ZCCHC24, PGM1, YIPF3, IFT20, GTF3C5, MFAP1, AURKA, DNAJB2, PAPSS1, DNAJC8, EVA1A, EIF3F, RER1, NELFCD, NIN, GINS2, PKIG,
MIMS2, SDC1, ZNFX1, SRSF1, VGLL4, DNPH1, BFAR, GLRX3, CDK6, DPYSL3, GSTO2, TIMM9, MRPL36, SLC39A1, RPUSD3, PSMC4, SPCS3, REPIN1, MRPL44, METTL21A, MPLKIP, SAFB, TTC1, PSMA4, MRPL24,
KCNN4, CRELD2, GPRC5A, UBE2K, HTATIP2, PABPC4, XPO5, SLC2A4RG, PLEKHB2, UBE2N, SLC66A2, PEX19, SUPT4H1, GNA12, HNRNPU, NEFL, RABL6, MRGBP, CCDC3, MAGED4B, EEF1A1, PACSIN3, RAB15, CBX5, ARHGEF39,
TMEM101, CDKN2D, ZFPL1, YWHAH, CLEC11A, CDK11A, XPC, PGRMC1, FOXD1, OCIAD1, DAZAP2, P4HA2, CLTB, CREB3L4, KEAP1, AHNAK2, KIF23, PEA15, QDPR, AHCY, TRIM44, PIM3, HMGN4, YWHAZ, APEX2,
ACOT7, PTPRN, RPS6, BRD2, VRK2, HINT3, BIN1, C1orf50, DPH5, SLBP, DNAJC1, COX15, NUDT1, RNASEH2A, CXXC1, APLP1, FN1, SUPT16H, MAGI1, TWF2, CCDC51, MAEA, UCK1, CAPRIN1, GPS1,
SGCB, HIRIP3, MAP1LC3B, CRIP2, MRPS33, CBX4, FPGS, UGDH, PSMD9, SREBF2, MORF4L2, ATIC, PISD, UNC13D, CDC25B, PAFAH1B2, POLR2C, RAD51, ARL6IP5, MOSPD3, RAD23B, YY1, RNF34, HEBP1, ARL4C,
ZDHHC2, EMG1, HNRNPR, KDELR1, SIN3A, DDX19A, RNF24, EIF2B1, HLA-C, GTPBP6, TACO1, EIF3G, COMMD9, NPRL3, GLG1, PAIP2, SNRPB2, NUP98, BANF1, WDR73, DARS2, SGPL1, SEC22C, MAP3K4, TCF7L1,
RBMS2, PELO, SCRIB, TRIAP1, ARMC10, RAI14, BABAM2, DGKD, SLC12A5, SAMD4A, USP47, SNAP47, TRABD, ALKBH5, GAS6, FNTA, BROX, LSM14A, JPH3, CENPV, SOD2, DCTPP1, IPO11, CCDC102A, CNBP,
FBXW2, SLC19A1, RFC2, EXOSC6, VRK3, RAP2B, PSMB8, JUN, F2R, NCLN, ANTKMT, SMIM29, SH3BP5, SPTBN1, PEX39, ISG20L2, SFSWAP, NIT1, BCS1L, CNOT11, CAPN2, ISG15, KCMF1, MAPK1IP1L, JADE1,
ARL2BP, FZD2, TPM4, RBM12, ATF6, ELOA, STEAP3, CHAMP1, ABCF3, URI1, SLC1A4, GNAI3, NCK2, AVPI1, PJA1, WWC1, PPCS, EIF2AK2, RANBP1, CREG1, ACTL6A, ROGDI, PPP1R11, ACVR2B, MRFAP1,
UTP11, CCSAP, ARMC6, SPEG, MED28, SLC39A3, UBE2L5, DYNC1LI2, GMEB1, SFXN1, CCDC97, DR1, SUZ12, ADNP2, DNAJB11, ASL, PLPP2, DRG2, TMEM45A, RPUSD1, IDH1, DAD1, FIBCD1, MIS18A, B4GALT5,
TNFSF9, IGBP1, PCCB, INTS9, CCDC50, GXYLT2, RFLNB, CNIH1, PPIH, BEX2, SLC5A6, AAMP, DDX27, MRPS16, SLC25A26, KLF13, ZNF410, RAB43, CLIP3, CMAS, STK24, RIOX1, KMT2E, NOSIP, CHCHD6,
MVD, FAM120B, VCL, SP100, S100A4, NPRL2, TLN1, ASCC1, DAZAP1, FOXJ2, NT5C2, ID3, POLG2, MAFG, TRIP13, RBM22, OTUB1, PROCR, C11orf58, MMAB, SPATS2L, TXNL4B, DTD1, PFDN1, ELOF1,
EXOSC2, PPP2R2A, STIP1, COX5B, DHX33, DYRK4, MRPL45, SLC25A28, DENND5A, SLC25A38, MICALL2, SRP68, GALK1, NUDC, GAS2L1, COPS4, EFNA1, XAGE1A, TUBA1A, COQ5, RPS6KA1, E2F4, IFRD1, FAM3C, MAD2L1,
FIS1, TANGO2, NADSYN1, SMARCC2, TRMT5, CYCS, TMED1, PLOD3, NUDT4, ELAC1, C1GALT1, GART, MRPS23, MTX2, GDF9, CPPED1, AKT2, UNC119B, ROCK2, POLR2M, FECH, MMP2, ADGRD1, ZFAND2B, RBM15B,
GCLC, ARFGAP3, DSN1, RBM15, TMEM127, TACR1, SRR, SRPX, RACGAP1, RNASE12, SNAPC1, GDAP2, DDX23, IMMT, TCTN3, SNX6, RAB5IF, ZNF451, FBLN1, LRRN1, CHAF1B, METTL3, DFFA, MRPL53, FAM107B,
ATP1A4, TBC1D20, DDX17, SLC35E1, NUCB2, KIFC1, CHST14, TCAIM, RAP1GDS1, FAM222B, FLAD1, PDXDC1, GRWD1, TMED10, ABCD4, TM9SF3, SH3BP4, SSR2, WDR55, BAZ1B, COX14, ITGAV, PXMP4, ATP6V1H, ATG3,
POMGNT1, PTPN2, SMPD1, CDT1, MYCBP, TPD52L2, INPPL1, DDX42, PHF20L1, KIAA2013, ERLIN2, EIF3E, RRM2, ACTR2, HEBP2, TMEM53, DAGLB, PPP4R1, FAM156B, PELP1, TUFM, SMIM12, PPP1R10, HAPLN1, PCBP1,
NTM, VPS51, RUFY1, DST, TLK2, SYTL1, NES, SERTAD4, ABCF2, PPP2CA, CCDC137, ADA, STK11IP, SAMM50, HMGXB4, ENOPH1, TIMM23, MAGEA4, PMEPA1, OGG1, FAM174C, EIF3I, SMIM26, DNAJC7, SVIP,
RABGGTB, EEF1E1, UBQLN1, PPM1A, TMED9, SH3GL1, FARSB, RSU1, KANK2, CYTH1, WDR41, KIF11, PHLDA1, SLC2A1, ANP32A, ECHDC1, ANKRD17, HIPK1, DCAF11, SDHD, TNFAIP1, TSR1, GGA1, TNS3, MAGEA6,
RBM38, MAOA, DNAJA2, TECR, PGM3, PLS3, TLN2, GTF3C2, OSBP, TMEM214, SERPINB1, WRNIP1, DRC4, GGA2, SYNCRIP, PCBP4, TMEM177, GMDS, RNPS1, KRTAP2-3, ILDR2, FUOM, TBC1D13, HHATL, MBTPS1,
PLEKHM2, TCEAL4, MRM3, RPUSD2, ANP32B, FZD9, SNX17, SARAF, LEMD2, SERINC3, HOOK2, NDFIP1, KHDRBS3, TOMM7, MAFK, UBN1, CLTA, ERAL1, SNRNP40, BNIP3L, TLE3, PIP5K1A, PHF1, RITA1, ILF2,
BBS7, HNRNPH3, PLIN4, TUSC1, PRDX5, APH1B, LMAN1, SHMT1, SRP19, FANCI, GFER, INHBA, RRAS, POMZP3, PARVB, GPR107, TLCD3A, MAGEA8, EPB41L1, BUB1, EDEM2, DHRS2, FAM217B, EXOC2, POLE2,
COA3, VSTM1, SFXN5, ACLY, RFXANK, KREMEN2, GAMT, GALNT17, SLC26A6, RBMS1, VKORC1L1, NPDC1, CHID1, NBPF1, CFL2, PPY, UBALD2, TMEM50A, NAGA, PPIL1, STOML2, TOPBP1, TFG, ATP13A1, PCNX4,
NOMO2, ZNF544, HTRA2, RTL10, MMD, OTUD7B, ARPIN-AP3S2, CD59, QTGAL, CDIP1, DCP1B, ITM2C, PRR14L, TWSG1, ATXN10, CTNNBL1, HOXC11, RGL2, CHMP6, GMPR2, SRPK1, SNAPC2, SLC30A1, MUL1, QRICH1,
ZNF875, CD70, KCTD10, UBB, MAT2A, CTXN1, TMSB15B, TP53RK, DDRGK1, PREPL, LIMS2, VPS41, SEC16A, NOB1, IGF2R, SLC7A6, PIAS1, PDGFA, EIF2B3, ST13, FAM168A, PREB, RAN, ETV5, THG1L,
MRAS, SOX12, EIF2AK1, AEBP1, MON1B, ZNF664, FAM3A, NR1D1, NHSL2, PPOX, CSNK1G2, RNF38, SMARCD2, HADHB, B9D1, ZFP64, MEIS3, POTEF, DSE, NOL10, FDX1, SUPT6H, KMT5A, NOC2L, CTNND1,
YPEL5, EIF3L, CHRAC1, PMVK, ARMC7, EPC1, PDS5A, RNASE7, U2SURP, PVR, AFF4, COX19, PLEKHA8, MBD5, ATP5MC2, ACOT1, HNRNPLL, RETREG3, NSUN4, FAM114A1, SLC10A3, CHMP7, MCM8, KNL1, ACAP1,
FBXO44, BRI3BP, RNF41, IVNS1ABP, TBC1D22B, GPC4, LDLRAP1, ATP5MGL, PDCD10, TIAM2, SMIM8, SELENOF, HUS1, HNRNPUL2, DUSP12, CDK13, MAGED1, BRD3, SEPTIN8, VTA1, PTPRF, RNF213, BCL2L2-PABPN1, PSMB5, MAP3K7CL,
TCOF1, GALNS, AP5M1, GPANK1, PCGF3, PFKP, CUTC, VPS35L, TRAF5, TBC1D15, SDC3, GSN, GMPPB, SPRED2, NAA40, BNC2, ABHD17B, RBMX2, CDKN1C, THOC7, TUBA3C, TGFBI, MAN2A1, MISP, NSMCE4A,
PSMB7, KIAA0319L, FOXP1, NUDT11, COL6A1, STAM, CENPM, SMIM44, PIP4K2C, MICALL1, UBE2E1, GM2A, HIBADH, DHX32, SEH1L, DNAJC19, TXLNA, CRLF3, LBR, COX4I1, ZNF331, PRRC1, LRIG3, BMP5, CKB,
VPS33A, MYO10, HSD17B8, AP3M1, ZNRF1, SALL2, RPS8, TANK, TSLIG2, ALAS1, SRGAP2, WTAP, CHMP1B, HMGN1, BMPR2, PPP2R3A, ATL3, CPSF7, RNF126, CD83, KATNB1, RHOBTB1, IKBKE, CREB3L1, RCC2,
TMEM50B, MED10, IGFBP5, RNF167, WRAP73, MCM3AP, PPFIA1, SF1, LAMC1, HAGHL, ZNF599, LATS2, SLC33A2, COX11, CCNA2, SYT12, CINP, TMOD3, DYSF, CNOT10, DERPC, SSC4D, IL32, DTX3L, FAABTP,
TRIM4, RAB6B, ALDH1B1, ATP11B, RRAS2, POFUT2, TPRA1, MAPK8, RMI2, CLN6, EIPR1, IMPA2, PLCB3, TBL3, CTSZ, ZNF592, TMEM54, DGCR8, GPC6, PKN1, S1PR3, PRKAR1A, SUMO4, SPACA9, EIF5A2,
CYSTM1, PRKRIP1, USP48, PLK3, MFN2, HSD17B4, ERLEC1, BTN3A3, CLASP1, MRRF, CENPU, CD2AP, ZNF3, SLF2, ANAPC16, MKRN2, ETF1, DHRS4L2, EID2, ATP1B3, SND1, SCD, CASKIN1, OGA, TTYH3,
UROS, SETD2, C11orf71, ARHGEF26, JAGN1, CSTF2T, PDCD2, MDN1, CNST, AMPH, TRADD, SLC39A14, ATG5, FJX1, TPT1, SRRM5, COG4, PBX3, ANP32E, NT5DC2, ATG10, ARFRP1, WWP2, USP32, VPS8,
GEMIN6, STK16, PRMT2, SLC12A4, ACOX1, PHF13, HAX1, NSD1, PPP6R2, LMAN2L, SNW1, ELP3, TMED4, OGDH, ARMH3, CADM1, USP21, TMED5, LYPLA1, FAM234A, RPL14, LAMP2, NOMO1, CLPTM1L, NR2C2AP,
ZFYVE21, BECN1, CCDC6, FOXRED1, HGH1, GTF2H5, GATAD2A, LETMD1, WDR77, GSDME, HMOX1, SMARCA2, NCSTN, RBMXL1, WDR62, KRIT1, SYTL3, GSK3A, PRPSAP2, GOLPH3L, MRPL50, PRCP, RNF187, PER3, PFN1,
DUT, PGK1, FLNB, MTERF1, NFIB, PML, MAP4K2, MYL9, TICRR, FUBP3, FANCF, UAP1, GAPVD1, PTRH1, NFATC1, YY1AP1, NNT, AMZ2, SPIDR, FZD6, UBA2, SNAP23, EHBP1, ARHGEF17, MYADM,
GIT1, DCAF12, POLM, TEX264, PLEKHO2, SSBP1, PGAM4, ZNF516, ZNF547, KLHDC3, MEAK7, SLC71A2, SELENOO, ELP5, ZIM3, TRIM22, ALCAM, COLGALT1, PTPN21, LFNG, APBB1, GIGYF1, RNF121, SYT17, STYX,
RAB1B, TBCD, TSLIG3A, LDHA, CRLS1, DIS3L, SERTAD3, STARD3, PCNX1, MECR, JAM3, CTSD, CDC20, PTPN11, PLAT, SRPK2, ING1, WWC2, PEBP1, MTREX, YIPF6, COBL, FUBP1, AIFM2, GALNT10,
NBR1, ANKH, RMND5A, KLHL18, EPDR1, GEMIN7, SESN3, NIPSNAP1, RNF141, MSH6, TRIR, DPP9, MRPS27, TMEM68, PSMC3IP, MCM3, ZNF333, GABARAP, WDFY3, PDF, PLCE1, UBE2Q2, TSLIG3B, ZW10, TMEM107,
PRMT2IP, UBE2G2, TMEM43, NCOA1, CTDSP1, CABIN1, HES6, SRSF3, COG5, CENPS-CORT, ATF7, CCDC88A, TMX4, MYORG, TMEM18, TSG101, NCAPG, IQSEC2, CSNK2A2, CERS2, POLR3D, RTF2, EHBP1L1, ALG3, MOB3C,
LAMTOR4, MAGOHB, CDK5RAP2, PTPRU, CLDN15, PPFIBP1, ARL4D, SDHAF1, SMARCC1, METTL5, SKA1, KIF9, RNASE1, VASH1, BTG1, SMARCA1, POLD2, NOC4L, METAP2, STIM1, HMG20A, DTNBP1, ATP11A, SUMO2, RWDD2B,
STN1, DHODH, RAC2, CCDC85C, FAAP100, PRKD2, MINK1, YIPF1, FRYL, ANKRD52, JARID2, GTF3C1, STOM, CTSB, C5orf24, WDR26, RNF4, PSD3, PAICS, NENF, PRKAG1, BORCS8, SOWAHC, SEC23IP, HMGCR,
COL5A1, AP3M2, HEMK2, EIF2S3, TIAL1, ADO, HLA-A, MIF4GD, TRPM2, ITPK1, AVEN, NDUFV2, ZNF662, SLC6A4, ALDH16A1, E2F7, MT1H, PTPN13, TMED7, UPK3BL1, UBXN11, EFEMP1, PLPP4, NFATC3, MTRF1L,
ERG28, REPS1, ZCCHC10, GBA2, ACSL4, SCAF11, RANGAP1, SERGEF, MPHOSPH9, CSE1L, WDR3, ANKS6, DEDD, USP25, LIN9, OGDHL, EIF3K, SLU7, CIAO2B, BCL2L11, KIF2A, GGCT, IGSF3, RNF149, SHFL,
ZMIZ2, HSDL1, CENPE, PKN2, BET1, FGF1, ZDHHC5, UBC, SLC20A2, PIGS, RAP1GAP2, YPEL1, YKT6, PHC1, SDF2L1, NSUN5, TMEM184B, KPTN, EPB41L2, SPC25, GDF15, FBXO21, RPS3A, HTATSF1, ZNF33B,
KIF3A, HNRNPF, CERCAM, PPIC, STRADA, SMAP1, NDEL1, METAP1, CTCF, PNPT1, PHACTR2, UTP4, EHD1, CCDC71, ILK, POLGARF, SLC16A1, FTH1, UBIAD1, PHTF2, NRSN2, MIDN, TRIM41, UXT, ARMCX3,
GCC1, LRRC37B, EPN1, ABHD2, RINT1, VTI1A, STK32C, TADA2A, FSTL1, FBXO33, DYNLRB1, XPA, PRDM11, PGLS, GANAB, GABARAPL2, CD276, AFAP1L1, TVP23C-CDRT4, MYCBP2, SP3, MLF2, LIN52, PFKL, KDELR3,
GINS1, NR2C2, THBS1, TRAF6, DOK7, PEX11B, COPZ2, B4GALNT1, MAPK8IP1, CNPPD1, FOXS1, MZT1, HNRNPD, SLC27A5, TMEM11, SENP1, HMGB1, SLTM, ISOC2, TMEM167A, GSKIP, EGFLAM, PLGRKT, CAMSAP1, TCEA1,
RRM2B, DDIAS, COASY, FNBP4, PNPLA6, MTIF2, C12orf43, C8orf88, COPS2, INPP5E, USO1, YEATS4, RPF1, TGIF1, FBL, TEAD3, NDST1, SSTR2, NXNL2, C8orf76, GAA, EMC2, FAM168B, HBEGF, PPP1CA,
NME3, FZD7, HSF2, STAT2, MOGAT1, RGS10, BLM, TAF5L, RNF5, AGAP4, SSBP4, ALDH3A2, SUDS3, MYO5B, HSD11B1L, PRKCH, DCBLD1, MEAF6, PALLD, TRIM23, C1GALT1C1, USP24, RNGTT, VASN, INSIG1,
PNRC2, CHMP5, FOXF2, ARHGAP29, VAMP8, SPHK1, FBXL2, BTN3A2, CEP57, C1QTNF2, DPYSL4, SSBP2, UGGT1, SLC25A19, SCARB2, ZNF528, TYW2, CCDC167, NUP160, YBX3, LANCL2, BCL9L, KHNYN, PSPC1, GADD45A,
HYAL3, TFPT, TMBIM1, ACSF2, TK1, ZNF548, RFWD3, MTFR1, CYLD, OTUD3, HSP90AA1, CALM1, RAB11FIP4, PLEKHF1, IGSF9, VBP1, CSRP2, RPS15A, CS, MEPCE, CRIM1, PAFAH2, YES1, STK11, NOL6,
PDE7A, WNT6, PSMD10, RPA3, RPS6KB2, VEZT, RUSC1, NRAS, MLLT11, ADAT1, DCUN1D1, AOPEP, AGPAT5, INPP5K, APOBEC3F, MRPL38, FCGRT, CADM4, PODXL, SKIL, DCP1A, ABHD4, SIN3B, ENTR1

Set: AE-42-HT01_0.1uM
Dose=0.1uM, Ibudilast, Mediator Release Inhibitors;Leukotriene CysLT1 (LTD4) Antagonists;Phosphodiesterase Inhibitors;TLR4 (LPS) Receptor Antagonists targeting PDE4A, PDE4B, PDE4C, PDE4D, TLR4, CYSLTR1 (Novartis, 3671)
Link: https://pubchem.ncbi.nlm.nih.gov/compound/3671
